# CPC007 A549 6H-939792-14-0-10.0

Organism: Homo sapiens
Source: Enrichr library LINCS L1000 Chem Pert
Set type: genes differentially expressed after treatment with a drug or compound
Resource: https://clue.io/

Up-regulated or higher (51):
ABCC6 ADAM23 ADD3 ADH5 ANKRD12 ARAP2 ARPC2 ATG9A BIN3-IT1 CASKIN2 CCT8 CD40 CD81 CHD3 CLN3 CNOT4 CNPY3 DPF2 DSP DUSP10 DVL2 DYNC1LI2 ELK4 EP300 ERGIC3
ESR1 FBXO7 GNA15 GPD2 INPP4B INTS9 KCNK5 KRT5 NCR1 NPEPL1 OLFML2B PDK3 PKLR PROS1 PUS7L REEP4 RPA1 RREB1 SOX11 SPATA6 SSBP2 WNT7A WSB2 ZNF93 ZNHIT1
ZRSR2

Down-regulated or lower (20):
- DDX10 (DEAD-box helicase 10)
- ATG12 (autophagy related 12)
- BCLAF1 (BCL2 associated transcription factor 1)
- KIF2C (kinesin family member 2C)
- TRAPPC13 (trafficking protein particle complex subunit 13)
- CDC42 (cell division cycle 42)
- DCAF8 (DDB1 and CUL4 associated factor 8)
- FGFR2 (fibroblast growth factor receptor 2)
- DR1 (down-regulator of transcription 1)
- XBP1 (X-box binding protein 1)
- ABCB6 (ATP binding cassette subfamily B member 6 (LAN blood group))
- INF2 (inverted formin 2)
- NR2E3 (nuclear receptor subfamily 2 group E member 3)
- EIF4E2 (eukaryotic translation initiation factor 4E family member 2)
- AP3S2 (adaptor related protein complex 3 subunit sigma 2)
- FBXO21 (F-box protein 21)
- H2BC4 (H2B clustered histone 4)
- SLC5A6 (solute carrier family 5 member 6)
- GDI2 (GDP dissociation inhibitor 2)
- CHD8 (chromodomain helicase DNA binding protein 8)
